Nutlin3a
Homo sapiens, Enrichr library Proteomics Drug Atlas 2023

Set type: proteins whose abundance changes after treatment with a compound
Resource: https://www.nature.com/articles/s41587-022-01539-0

Up-regulated or higher (147):
ABAT, ABCB6, ABHD4, ADAMTS7, ADGRG1, AHNAK2, ALDH1A1, ALDH1A3, ALS2CL, ANK3, ANKS6, ANXA4, APOBEC3C, ARVCF, ASS1, BAX, CASZ1, CCDC150, CCDC90B, CCND1, CCNE1, CD82, CDK18, CDKN1A, CDKN1B,
CHCHD6, CIC, CMBL, COQ8A, CPA4, CPE, CYP4F11, DCP1B, DDB2, DDTL, DEPTOR, DGKA, DNAJB2, DPYSL4, DUSP14, EFNB1, EPS8L2, FADS3, FAS, FBXO22, FDXR, FHL2, FSTL3, FUCA1, GALNT5,
GBE1, GDF15, GPX1, GRAMD4, HSPA4L, HSPG2, ICAM5, IKBIP, ISYNA1, ITPKC, JARID2, KANK3, KDM4B, KLK10, KLK7, KSR1, LACC1, LAMB2, LRP10, LTBP3, MAP3K12, MDM2, METTL8, MICALL1, MIMS2,
MKNK2, MR1, MVP, NADSYN1, NOTCH3, NTN1, NTPCR, PANK1, PCDH1, PCGF3, PCMTD1, PCMTD2, PDCD4, PGPEP1, PHPT1, PKM, PLCD3, PLEKHF1, PLEKHG1, PLSCR3, PLXNB1, PML, PPM1D, PRKX, PROCR,
PSTPIP2, PTGES, PTPRE, RAB3A, RBL2, RETSAT, RHOD, RINL, RNF135, RRM2B, SEMA3B, SERPINB5, SERPINE1, SESN1, SESN2, SFN, SHFL, SIDT2, SLC43A2, STAT3, SUGCT, SYNE1, SYTL1, SYTL2, TAB3,
TAP1, TDG, TIGAR, TINAGL1, TLR3, TM7SF2, TM7SF3, TMEM63B, TNFRSF10B, TNFRSF6B, TOB1, TP53, TP53I11, TP53I3, TRAF4, TRIM3, UNC5B, VPS13C, XPC, ZBTB5, ZMAT3, ZNF337

Down-regulated or lower (150):
ABCA13, ANLN, ARHGAP11A, ARHGAP19, ARHGEF39, ASPM, ATAD5, AUNIP, AURKA, AURKB, BARD1, BIRC5, BRCA1, BRIP1, BUB1, BUB1B, CCNA1, CCNA2, CCNB1, CCNB2, CCNE2, CCNF, CDC20, CDC25C, CDC6,
CDC7, CDCA2, CDCA3, CDCA5, CDCA8, CDKN3, CDT1, CENPE, CENPF, CENPU, CEP55, CHAF1B, CHEK1, CIT, CKAP2, CKAP2L, CLSPN, DBF4, DEPDC1, DEPDC1B, DIAPH3, DIPK1B, DLGAP5, DNAH5, DONSON,
DTL, E2F7, ECT2, ESCO2, ESPL1, EXO1, FAM111B, FBXO5, FOXM1, GAS2L3, GEN1, GMNN, GPSM2, GTSE1, HASPIN, HELLS, HJURP, HMGCR, HMMR, INCENP, JDP2, KIF11, KIF18A, KIF20A, KIF20B,
KIF22, KIF23, KIF2C, KIF4A, KIFC1, KNL1, KNSTRN, KPNA2, MASTL, MCM10, MCM8, MELK, MIS18A, MIS18BP1, MTBP, MTFR2, MYBL2, NCAPD3, NCAPG2, NCAPH2, NDC80, NET1, NUF2, NUSAP1, ORC6,
PCLAF, PEG10, PHF19, PIMREG, PLK1, POLK, PRC1, PRR11, PSRC1, PTTG1, RACGAP1, RAD51, RAD51AP1, RAD54B, RAD54L, RGS3, RNF168, RRM2, SACK1D, SASS6, SCARA3, SGO1, SGO2, SHCBP1, SKA1,
SKA2, SKA3, SLBP, SPDL1, STIL, SURF2, SUV39H1, TACC3, TICRR, TK1, TOP2A, TPX2, TRAIP, TTK, TTLL4, UBE2C, UBE2S, UBE2T, UHRF1, USP1, USP37, WDR76, WEE1, WWC3, ZWINT
